# 9hr nitrosodiethylamine

Organism: Rattus norvegicus
Source: Enrichr library TG GATES 2020
Set type: genes differentially expressed in rat or human cells and tissues after a compound
Resource: https://toxico.nibiohn.go.jp/english/

Genes (2251):
Dock11, Smn1, Pde3b, Itpr1, R3hdm2, C2h4orf46, Ppp3ca, Atf4, Eif2b4, Hrk, Med7, Cwc22, LOC102550606, Rem2, Bop1, Osbpl1a, Ankrd46, Nup43, RT1-CE5, Dctn5, Siral2, Tbx3, Inpp1, Pafah1b2, Utp25,
Rragc, Etl4, Rnf170, Dpy19l4, Tmem163, Rpp40, Clpb, Slco1b2, Slc44a1, Sez6, Asxl1, Polr1d, Rpp38, Whr1, Cpox, Josd1, Cc2d2a, Trib3, Mettl3, Kiaa0232, Otub2, Ddc, Tp53inp1, Smarca2, Itpr2,
Cep120, Zfp568, Setd4, Kmo, Afg2b, Cxcl12, Lgals3, Scfd1, Nr3c2, Lpgat1, Il4r, Mapkap1, Qsox2, Nupr1, Oser1, Swt1, Slc16a12, Mafk, Reep3, Orc4, Gstm7, Slc1a4, Fmo1, LOC100912606, Esm1,
Oxr1, Mios, Ppil1, Hs2st1, Ddx20, Irf7, Setd7, Rpf2, Rsrc1, Rarb, Rnps1, Parva, Cdkl5, Dut, Papss2, Lox, Gtf3a, Dars2, Lrrfip1, Rbbp6, Grem2, Cyb5r4, ZFP862-PS, Nutf2, Slc25a29,
Mrps2, Heatr1, Nek6, Nipsnap1, Smim1, Fxyd1, Pcnx1, Caprin2, Pi4ka, Tubb4b, Rev1, Pigc, Chn2, Pagr1, Rhot2, Bfar, Farp1, Nhsl3, Prr5, Nrep, Gstm4, Luc7l3, Anxa4, Cask, Dynll2,
Ccdc167, Rab13, Cbll1, Tor1b, Dao, Zfp874b, Narf, Mtmr11, Caprin1, Slc43a1, Ikbip, Cpne2, Apbb2, Trim2, Clcn5, Sptbn1, Igfbp1, Adamts7, Ubr1, Zfp219, Tmem147, Rnf4, Hook1, Snx14, Slc17a4,
Mthfs, Ccl4, Ufd1, Slc1a2, Steap3, B4galt5, Arfrp1, Tbc1d14, Agap1, Hgs, Nacc2, Ddx28, Isca1, Cgref1, Nt5c3b, Islr, Tob1, Zfand2a, Ctnnbl1, Tusc2, Prcp, Pdk2, Nt5dc1, F5, Rrp1b,
Pomgnt1, Ackr4, Zfp111, Mtor, Fasn, Pfkfb1, Scaper, Snrnp48, Tnfrsf1a, Gbf1, Ppp2r1b, Smg5, Anks1a, Hsd17b7, LOC102554695, S1pr3, Aldh1l1, Gucd1, Eif2ak2, Psmd12, Dcun1d4, Gtf2h1, Trim65, Pld1, Mettl14,
S1pr1, Pgm1, Enpp1, Bcas2, B3gnt2, Lamp2, Appl1, Kctd20, Pcnx4, Map4k3, Snrpf, Phlda2, Med9, Crot, Tst, Prmt5, Kti12, Dnlz, Col6a6, Tdg, Mcee, Dnajb1, Greb1l, Znrf2, Bcas3,
Erp44, Stt3b, LOC100911038, Lrp10, Tmbim7, Thg1l, Tmed1, Fbxl14, Ceacam1, Ddx27, Arhgef37, Pygl, Crppa, Orai3, Prpf3, Bysl, Zfas1, Lpcat3, Gpr155, Rbpms, Eefsec, Vma12, Srfbp1, Pgam5, Zscan12,
Sltm, Col6a3, Slc38a2, Ddx31, Fgr, Cgnl1, Atp11b, Tbk1, Rec114, Acsm3, Spryd4, ST7-OT3, Atg101, GM20498, Fbxo22, Usp34, Cdc20, Ifrd1, Ldlr, Esrrg, Nxpe2, Bag5, Tom1l2, Paip2, Ttc7a,
Polr1e, Stac3, Tnfaip2, Atp6v1d, Csad, Zbtb6, Procr, Bdh1, Ppia, Slc22a23, Fahd1, Coq10b, Timm8a1, Cyria, Crcp, Jund, Fndc3b, Tbrg4, Vwa8, Rarres1, Fastkd3, Cyp2d4, Dclre1b, Mapkapk3, Nxt1,
Rbfa, Fkbpl, C1rl, Lrrc28, Rnf141, Tmem11, Mdm4, Ide, Uqcc4, Urb1, Faf1, EIF3J1, Rcan2, Snapc4, Phf12, Fgfr1op2, Wdr53, Ankrd49, Tbc1d31, Chpt1, Pdcd2, Acaca, Alkbh1, Aldh1a1, Wdr3,
Evi5, Myc, Nol7, Phf13, Acvr1, Hgd, Pes1, Lto1, Smad5, Mettl15, Gpr19, Hyou1, Polr2d, Wdcp, Fbxo45, Colec12, Tmem186, NAIP3, Smim26, H2ax, Nufip2, Avpr1a, Daam1, Aff4, Ano6,
Lrba, Ankrd28, Pln, Tvp23b, Pvr, Ghrl, Htatip2, Pabpc4, Ndrg2, Slc22a15, Polr1b, Rpa2, Prmt2ip, Ints4, Slc46a3, Srsf6, Psd3, Phf19, Arhgap26, Rdx, Slc17a1, Map3k20, Cdc50b, Mipep, Hibadh, E2f5,
Cryz, Nifk, Apex1, Stab1, Cald1, Alcam, Zfp280d, Prelid3b, Sptan1, Cadps2, Mbd1, Eef1b2, Gphn, Rbm18, Ptprs, Pin1, Arhgap42, Copg1, Wdr73, Them4, Nr1h4, Timm21, Zfp574, Nbas, Il1r1,
Nol9, Abcc9, Cfhr4, Zc3h8, Tppp, Ppan, Ube2h, Wdfy2, Ctsl, Diablo, Hace1, Abcf2, Clpx, GM9833, Rngtt, Fnbp4, Dock8, Snx16, Maob, Pabpn1, Immp2l, Tsen15, Ca14, Zfp423, Wdr70,
Tnfrsf12a, Rmi1, Zc3h15, Dis3l2, GM28035, Junb, Cpsf2, Lhpp, Chtf8, Ccdc97, Btg2, Ttc13, Zhx2, LOC102554398, Dock9, Gtf3c3, Lysmd4, Polr3g, Atp11a, Vps41, Klhl6, Inpp5a, Tyms, Zswim8, Ptprm,
Slc6a4, Tm9sf3, Rabggtb, Paxbp1, Psmd7, Micall1, Lgsn, Rab24, Abl2, Ezr, Col1a2, Akr1c1, LOC100912041, Usp36, Slc26a1, Sdad1, Dusp5, Gpt2, Tmem230, Slc22a25, Ephx1, Nme1, Rps24, Jmjd6, Rxra,
Wrn, Trmt10c, Naa20, Shank2, Abcc4, Acin1, Csgalnact2, Scaf1, Hes1, Coq8a, Nob1, Cd99l2, H2AW, Zzef1, Ggcx, Acox3, C1qbp, Ldhd, Prr13, Vasp, Phkb, Slc23a2, Slc22a8, Klf3, Mef2d,
Fam13a, Gin1, Mindy3, Mybl1, Notch1, Anapc16, Vps13b, Rgs2, Mmut, Zfp772, Ube2j2, Sppl2a, Rhbdf2, Ap3m2, LOC102557498, Wdr75, Sorl1, Zc3h4, Trmt6, Klhl22, Ppp1r27, Akap8, Ubr2, Exoc3l2, Ganab,
Rnf25, Riox2, Coro7, Rpia, Slc2a5, Irx1, Rnf213, Ciapin1, Coil, Apob, Otud4, Lrrc47, Mrto4, Atp11c, Fbxo30, Pklr, Rnf103, Pkn1, Cpt1b, Pdxdc1, Maff, Mrpl57, Oga, Naa12, Eed,
Plek2, Pcsk9, Tcn2, Uck1, Ca5a, Mcm7, Elk4, Eif4b, Slc5a6, Aimp2, Paqr7, Adgrv1, Pxdn, Txndc5, Wsb1, Cyp7a1, Slc16a10, ZFP750, Igf2bp3, Aimp1, Magohb, LOC102547700, Enc1, LOC102552343, Ripk2,
Myo1d, Gas5, Tp53rka, Pnrc2, Rnf169, Pf4, Ubap1, A1cf, Nucleolin, Nvl, Ermp1, Sdf2l1, Emc6, Trim36, Sac3d1, Veph1, Ablim1, Mark2, Atf3, TCPM1, Trafd1, Smad1, Kyat3, Trib1, LOC102552369,
Cherp, Sav1, Ccdc120, Kansl3, Rwdd2b, Pfdn4, Adprs, Sipa1l1, Gtf2i, Chchd3, Mettl16, Abhd4, Stard4, Arhgap24, Deptor, Magi3, Man1a2, Slc25a48, Lbp, Ehhadh, Ganc, Decr2, Ppil3, Man2a1, Atp2a2, Akirin1,
Bet1l, Reep4, Nars1, Tyw2, Adpgk, Iqgap2, Fabp2, Exo5, Prpf38a, Smarcd2, Foxn3, Polr2a, Myd88, Cpt2, Ap3b1, Ppp1r2, Hacd2, Efna5, Ascl2, Myo6, Manba, Plxna2, Abcc3, Uso1, Asph,
Il1rap, Tom1, Zfp764l1, Lratd2, Phlda3, Tfb2m, LOC100912151, Ppil4, Slc7a7, Poc1b, Cxcl10, Mpdz, Riok2, Fcnb, Tbl1xr1, Ptpn4, Stk11ip, Mbnl1, Rraga, Polg2, Zfyve27, Chka, Noc4l, Prrc2a, Atosb,
Nap1l1, Chmp6, Mccc1, Iws1, Otud1, Trmt1, Pus3, Rnf215, Osgin1, Atp8b1, Adamts12, Nsmce3, Ddias, Btbd9, Trmt5, Arfip2, Rbm8a, Gtf3c4, Klhl21, Fam98b-ps1, Atp8a1, Vps36, Mme, Rabep1, Bloc1s4,
Spink1, LOC100911534, Ssr3, Yars1, Taf5, Hmces, Myo1e, Mrpl47, Snapc1, Nrg1, Atp6v0e2, Nanp, Samd4b, Qdpr, Med10, Spata13, Aldh4a1, Eola1, Npas2, Trim27, Ddx21, Cog5, Stxbp6, Polr1f, Map3k6,
Lrrc40, Nudt18, Impdh2, Rab38, Slc35e3, Pop1, Nat10, Ppp1r15a, Rprm, Reps2, C1S1, Rnf113a2, Tnpo2, Spring1, Sil1, Plaur, Xpnpep2, Nr5a2, Zfp593, Isg20, Cmip, Phc2, Cxcl1, Tmed7, Upf2,
Rnf144a, Cdca5l1, Pmp22, Plxnc1, Mettl13, Dlg1, Ddit3, Prr3, Fam216a, C2cd2, Mphosph10, Hgh1, Smarca5, Rars1, Rnf151, Plekhm2, Zfp467, Slc16a6, Ncor1, Cnot11, Zbtb42, Yipf1, Peli2, Snx15, Hdip1,
C15h14orf119, Magt1, Ltv1, Ocrl, Chmp1b, Rptor, Dtnb, METTL7A1, Fam89b, Pnn, Slc19a1, Slc22a30, Ldaf1, Ubr3, Inip, Thnsl1, Trhde, Rrs1, Hspb8, Fkbp5, Stx8, Ttpal, Epha3, Rbms3, Lclat1,
Dync1li2, Onecut2, C1h9orf40, Mnd1, Cep170b, Slc35a4, Ano7, Inhbc, Lrig3, Nol11, Cpne3, Rcan1, Pcp4l1, Usp42, Sars1, Lcmt2, Cdip1, Elovl6, Usp8, Nup54, Stard13, Cdc42se1, Tns3, Rnf44, Gnai3,
Pa2g4, Srsf2, Sbds, Fhit, Hsd17b2, Klhl25, Edil3, Arid1b, Tmem69, Ptpn21, Hsp90b1, Ints2, Ddx18, Cirbp, Klkb1, Zmat3, Dpy19l1, Abcc8, Unkl, Slc45a3, Tmem17, Gmppa, Noc2l, Ccne2, Kcnj8,
Trio, Col14a1, Nle1, Epcam, Utp14a, Elovl5, Fto, Snrpd1, Riox1, Ccl26, Acot13, Rbm34, Cth, Tcta, Spsb3, Cyb561d1, Gss, Abca1, Sh3d19, Epb41l5, Msra, Kynu, Snx25, Sec63, Stk24,
Alas1, Bud13, Ccl3, Gmcl1, LOC100912002, Fam43a, Dbr1, Timm17a, Tc2n, Bckdhb, Emc9, Lrrc41, Rhobtb1, Gstm3, Tcp11l2, H1f0, Lepr, Gpam, Stk17b, Rnf128, Ldlrad4, Tmem120a, Ifi35, Fen1, Cep70,
Hexb, Ccdc71, Abcb11, Prodh1, Scly, Sh3gl3, Gadd45b, Btbd3, Slc10a7, Mpg, Cpd, Dck, AK3L2-PS, Svil, Snap29, Srbd1, Pelo, Loxl2, Nucb2, Ndst1, Isoc1, Pard6b, Arhgap6, Itga1, Mink1,
Pmepa1, Gtf2f1, Kat14, Mex3d, Ctsc, Insr, Cdkl2, Cpped1, Sde2, Arl8a, Tmem250, Icmt, Gtse1, Aldoa, Hdhd2, Golt1b, Gars1, Eef1akmt2, Zkscan1, Aldh1a7, Itgb1bp1, Mat2a, Glrx3, Trappc9, Ascc3,
Sptbn2, Plk2, Fyco1, Rb1, Galnt2, Tnfaip1, Ybx3, Orc6, Rnd1, Mblac1, Lysmd3, Slc25a13, Sesn2, Tfrc, Pmm1, Sdc2, Kat2b, Slc41a2, Frmd8, C2h5orf22, Mreg, Xdh, Bcl6b, Imp3, Mybbp1a,
Lrrc57, Znhit2, Enpp3, Kctd5, Apol9a, Klc4, Adam15, Skic3, Impact, Arpp19, Gart, Cipc, Tsc22d1, Dnajb6, Sys1, Cyp2a2, Zfp655, Yrdc, Nhej1, Skap2, Exoc2, Atg10, Ccnc, Luc7l1, Tsen54,
Slc39a11, Ccdc32, Dennd1a, Slc13a4, Trappc14, Nip7, Prkacb, Hdlbp, Eif4g3, Zfp704, Zfp330, Ak6, Rpusd4, Mdp1, Slc6a8, Tbpl1, Cygb, CBM2, Taf1c, Amfr, Brf2, Cd83, Dot1l, Acss3, Anapc2,
Abca3, Gtpbp4, Prpf4, Wee1, LOC102556004, Ythdf2, Tead1, Prorsd1, Ywhah, Rgp1, Nln, Mterf4, Polr1c, Taf4b, Rassf1, Ndc1, Pdzrn3, Nufip1, Kif18b, Phrf1, Gdf15, Ints14, Ap2a2, Cldnd1, Heatr6,
Slc25a21, Dock5, Sult1c2a, Spcs1, Eps8l2, Eif1-ps3, Mier3, Akap7, Aatf, Itgb5, Tab3, Kras, Pdk1, DYNLT1A, Atxn7l1, Mapk1ip1l, Slc22a5, LOC100910558, Cmss1, Cdkn1a, Pds5b, N4bp2l2, Mospd3, Slc6a12, Tmcc3,
Col13a1, C7h19orf25, Llph, Utp4, Ncoa5, Cadm1, Pdia4, Asns, Tgfbrap1, Itga7, Hectd1, Pprc1, Vma22, Yipf3, Fxr1, Nnt, Crip2, Thap7, Bbc3, St13, Pttg1, Epha2, Fam117a, Rrp15, Pter,
Them7, C10h17orf58, Ccng1, Eif3d, Gpatch4, Nsmce2, Stbd1, Scrib, Xcl1, Gmip, Clasp2, Zyg11b, Adam8, Thada, Rrp7a, Ivd, Slco1a4, Nup62, Tubb6, Tceal9, Mmp19, Khdc4, Btg3, Eif2b3, Sprtn,
Lyrm1, Lrpprc, Slco2a1, Tbcel, Slc31a1, Lgalsl, Odc1, Gpn2, Tspyl1, Bloc1s2, Eif2b1, Thrsp, Aen, Lsg1, Prkrip1, Ipo11, Commd3, Sox6, Mcf2l, Mettl2a, Xtbd1, Rbm48, Cemip2, Brwd3, Rab35,
Cstf2t, Thrb, Anp32b, Ptprk, Pabpc1l2a, Rpn1, Xpo7, Tmem106b, Mcts2, Ercc6, G0s2, Plcb1, Fdft1, Tbc1d8b, Zfp518b, Vps9d1, Krt18, GM50478, Fmo5, Gcgr, Jpt1, Crebl2, Nif3l1, Slc35f6, Lsm3,
Osbpl8, Acad10, Minpp1, Flvcr2, Ndufaf4, Ier3, Ppm1k, Bcar3, Dram1, Noa1, Spsb1, Herpud1, Arhgef28, Meox2, Snapc5, Anpep, Stt3a, Sult1c3, Adgra3, Exosc1, Rcn2, Slpi, Ncbp1, Tut1, Ero1b,
Myo5b, Atf6, Cyyr1, Zfhx4, Hltf, Acsl1, Arid5a, Ddx52, Dstl1, Adamts9, Sik2, Zswim7, Casp2, Dcxr, Cdk9, Rfx1, Zwint, Ptprb, Srpk2, C1h19orf48, Ppp2r5c, Trim25, Phf23, Pnkd, Nudt9,
LOC102553917, Fkbp4, Psmc5, Ywhag, Dnajc21, Cacna1d, Pcf11, Fabp5, Klf10, Rabgap1l, Arl4a, Klhl26, Arf6, Sh2b1, Adar, Qtrt1, Champ1, Cdc25a, Fam220a, C8a, Ano10, Klf4, Armc9, Mgam, Wdr45,
Ptrh2, Tek, Tcea3, Casp8ap2, Nudt5, Plscr1, Dhrs3, Smg8, Tlcd3a, Mylk, Rbm43, Dhx30, Rab5if, Ctps1, Rps27l, Pm20d1, Maoa, Rab21, Cinp, Prpf38b, Slc12a4, Cited2, Lrp1, Afg1l, Mtmr4,
Aftph, Pno1, Rad52, Ipo7, Uspl1, Papolg, Large1, Ajuba, Lyst, Agmo, Sfxn5, Ccar1, Zfp277, Srrm2, Fam174c, Exog, Pinx1, Txnl4b, Xpot, Polr3d, Tex2, Dock7, Ube2e3, Twnk, Ppm1d,
Pabir1, Ccnb1, Arl10, Nfe2l2, Polb, Eaf1, Coa7, Trim3, Akap17a, Rela, Corin, Casp3, Isoc2b, Phospho2, Bkgd, Rcbtb1, Plekhf1, Nmrk1, Lysmd2, Traf6, Pcsk6, Kpna4, Lrp5, Golm1, Hsf1,
Entpd5, Rbp7, Nim1k, Mcu, Cdk12, Csrp2, Eif2b5, Stau2, Birc2, Nop56, Prkcb, Eif3a, Pdss2, TIC1, Tiprl, Zfp445, Rad17, Tomm20, Blcap, Scfd2, Aldh2, Rrp9, Senp3, Mak16, Magee1,
Tex10, AY036118, Cgn, Atp9b, Lama5, Gde1, Btbd10, Rpp25l, Hyal3, Zpr1, Ext2, Mphosph6, Slc39a10, Cd1d1, Tra2a, Abca2, Nudcd2, Adprm, Cdc42ep1, Ppp2r2d, SUPT3, Kifap3, Bltp1, Ca3, Plekha5,
Esf1, Rcor3, Gatb, Filip1l, Nfib, Gck, Nme7, GM7935, Zfp143, Mga, Foxa3, Trim41, Tp53rkb, Srsf4, Vxn, Acadsb, Asl, Robo2, Atrnl1, Czib, Dpyd, Dapk2, Tmem41a, Zdhhc13, Zmym5,
Amn1, Taf12, Rnf152, Utp3, Fars2, Atg7, Xrcc5, Prkra, Pdp1, Trmt2a, Atg16l1, Rps13, Mospd2, Agl, Naa16, Gcfc2, Frk, Fdxacb1, Inhbe, Fam76a, Hcfc2, Tmem184c, Jun, Lsm8, Lzic,
Abt1, Gpc4, Tmem222, Hccs, Eml4, Fam149a, Pkp4, Lmnb2, Ercc6l2, Cmtr1, Riok1, Mapk9, Suclg2, Ppcs, Slc7a6os, Adk, Csnk2a2, Mab21l2, Bmf, C5h1orf174, Tmem43, Ywhaz, LOC100912449, Ccdc86, Htra1,
Nop58, Fxyd6, St6gal1, Utp6, Spin4, Camsap2, Prkce, Acss2, Nmd3, Wipi1, Zbtb35, Elapor1, Angptl4, Hes6, Rif1, Gemin4, Trim28, Ppp2ca, Cdk5rap2, Esrra, Lama2, Ext1, Negr1, Srd5a3, Cab39l,
Sertad1, Cyp3a9, Sardh, Pcgf6, Icam1, Adh1c, Sgcb, Pls1, Copg2, Zfp407, Camlg, Neurl3, C1h11orf58, C12h12orf43, Nsa2, Rbm4b, MFAP1B, Slc16a7, Stab2, Smoc1, Sacm1l, Rasal2, Gabarapl1, Rfxap, Pias3,
Tiparp, Pepd, Rbl2, Hexim1, Dgcr8, Igsf11, Plxnb1, Ankib1, Med14, Mrpl49, Slc7a1, Borcs8, Eif3g, Mrpl17, Arb2a, Gckr, Ankrd13d, Gmppb, Ipo13, Snx24, Heatr3, Rnf20, Mex3c, Kat2a, Rab40c,
Plce1, Wwox, Rnase1l2, Tfe3, Wdr12, Jrk, Bcl2l1, Slc61a1, Tomm5, Pard3, LOC102549726, Eif2s1, Nceh1, Rasl11b, Phax, Cnnm2, Taf1d, Rprd1b, Baz1a, Trappc11, Nop14, Slc25a12, Pla2g12a, Fam110c, Patj,
Cnksr3, Wdr43, Zfp213, Fhip1b, Lmo7, Rbm15, Gnat1, Pwwp2a, Slco1a1, Znrd2, Mtx3, Akr1c12, Abhd10, Mia3, Grwd1, Ccdc9b, Ndufs1, Pop7, Zfp672, Rora, Kat6b, Xrcc4, Slc3a2, LOC100912031, Acot12,
Abitram, Golim4, Ier5, Mtap, Tspan18, Siglecf, Sec61a1, Cebpz, CGCT, Dph3, Dcaf6, Dpys, Acly, Dus1l, Msi2, Klf6, Tent5a, Snx18, Atp2b2, N4bp1, Arrdc4, Gbe1, Letm1, Gulo, Uba5,
Mzt1, Mad1l1, LOC102554026, Apool, Slc4a4, Ranbp6, Krr1, Cks2, Ttpa, Pdgfa, Foxh1, L3hypdh, Limk2, Terf2, Zfand5, Prkdc, Zfp592, Man2b1, Hps6, Dffa, C5h1orf210, Aldh5a1, Fkrp, Syne1, Pcmtd1,
Sowahc, Pdcd6ip, AI837181, Fsd1l, Stk38l, Rfx5, Nqo1, Irf1, Zfhx3, Slc31a2, Focad, Pals2, Chm, C18h18orf32, Rabgap1, Gpatch11, Gnl2, Pdrg1, Nectin2, Prkcz, Tbc1d2, Tln2, Itfg1, Gemin6, Shroom1,
Rbm38, Tmem68, Ube2g2, C1h11orf24, Mdfic, Trmt61a, Naa40, Nop2, Lman1, Abcb9, Pam16, Tsr1, Pros1, Nat8f4, Ercc4, Meis1, Kank1, Nop53, Plpp3, Znhit6, Timm9, Kiaa0040, Nup35, Adh4, Sergef,
Psmd5, Cdk7, ZNF436, Bcl11b, Trim47, Tasor2, Unc45a, Creb3, Phf21a, Dym, H6pd, Dpy19l3, Arglu1, Synpo, Rmdn2, Parp16, ZNF346, Zkscan5, Tec, Inhba, Tefm, Plxna1, Kctd13, Hmox1, Nr3c1,
Rpp14, Abraxas2, Mcl1, Nr2c2ap, Brat1, Abtb3, Arl2bp, Tcerg1, Crebzf, Plin2, Nolc1, Tgs1, Cobll1, Cebpd, Mrm3, Ets2, Lin7a, Usp10, Alpl, Aplp2, Nt5e, Lims2, Timm22, Ugt2b34l1, Pcna,
Macrod1, Sel1l, Pdlim5, Zcchc10, Chchd6, Exoc6, Ddit4, Fbxw9, Ensa, Ube2e1, Srxn1, Coq10a, Rrp8, Gar1, Wdr48, Tsc22d2, Erc1, Zfp703, Gjd3, Gucy1b2, Ppp2r5e, Sec24d, Zfp395, Nopchap1, Ciz1,
N4bp2, Echdc1, Ola1, Slc25a28, Mnat1, Slx4ip, Als2cl, MTERF1A, Prkag1, Ppp1r3b, Bbs9, Pgap6, Thyn1, Pdia6, Cars2, Wdr46, Psph, Pak1ip1, Ngrn, Eid2, Plekhf2, Mybl2, Dhtkd1, Pithd1, Gcdh,
Zfp622, Topors, Nedd9, Hacd3, Mycbp2, Scrn1, Pus1, Tnip2, Ugt2b1, Antxr2, Akr7a3, Zbtb7a, Fastkd5, Kif13a, Cyp1a2, Cux1, Tap1, Ablim3, Vcpip1, Sike1, Cep164, Slc6a6, Ube2o, Zbtb20, Nkiras1,
Mrps30, Col5a2, Cgrrf1, Nbea, Lmna, Atl3, ZNF35, Camsap3, Rxrg, Ripk4, Ddx17, Cdk2ap1, Ccdc25, Myo1b, Cog4, Zfp142, Fnta, Rad23a, Smpd3, Acat2, Faap20, Pcca, Ppp1r8, Hsd17b12, Trit1,
Lrat, Enox2, Dcaf8, Cnppd1, Gpm6a, Pom121, Midn, Nlk, Drgx, Atp6v1b2, Mrps18b, Sh3bgrl, Efna1, Polr2m, Tfpi2, Syne2, Bod1, Cdk14, Ube2n, Fbxo46, Nkiras2, Mitd1, Tbl1x, Zfp688, Phf14,
Ppp1r21, Rhob, Dhrs13, Ccdc137, Traf4, Atg12, Wdr74, Kiaa0319l, Nol12, Hapln3, Jam3, Rbm22, Prpsap2, IRGM1, Babam2, Gbp7, Hoga1, Ccdc91, LOC102550246, Thumpd3, Med21, Tcf7l2, Nox4, Cimap1b, Adhfe1,
Ddah1, Zfp36l2, Abi3bp, Zmynd19, Ptprj, Nfia, Pik3c2g, Rnf227, Tstd1, Nfya, Eef1e1, Nbn, Cstf1, Cd82, Fbn1, Slc38a3, Map2k5, Ralgapa1, Inpp5e, C8h15orf61, Adra1b, Fggy, Irak1bp1, Qtman, Tab1,
Tshz1, Lyrm2, Jmjd1c, Txndc11, Tex30, Zfp770, Slc20a1, Ltn1, Ramac, Tmem185b, Siae, Mdm2, Slc10a3, Eif1ad, Tmlhe, Rbck1, Ier2, Hnrnpf, Dpp4, LOC100910237, Ncdn, Elp6, Cc2d1b, Kidins220, Mad2l1bp,
Arhgap35, Smim7, Snd1, Zbtb18, Ces1d, Prcd, Spata2L, Ppp2cb, Slc25a23, Tgif1, Dnaaf9, Rnf138, Apbb3, Cyb5r3, Rrp12, Myo18a, Cpt1a, Dhcr7, Mad2l1, Cpsf6, Socs5, Klf11, Eppk1, Cobl, Pole4,
Prex1, Fmo4, Rdh14, Kiaa1958, Naa30, Creld2, Gys2, Strbp, Scnm1, Ppox, U2af1, Bag2, Mgat2, Col18a1, Cavin3, Lpp, Dnajb11, Rab23, Eogt, Polr3e, Mrpl9, Cdc34, Abcc6, Plpp2, Lyar,
Psme4, Tm2d3, Umps, Abat, Anxa6, Arl15, Ssbp3, Cyp26b1, Brix1, Polr1g, Foxk2, Ehbp1, Ccnyl1, Parl, Gse1, Usp18, Txlna, Srsf11, Hfe, Glcci1, Homer1, St8sia3, Calml4, Sack1h, Slc13a3,
Aldh1l2, Mix23, Ncald, Zfp385b, Pink1, Kat5, Tmem141, Lgals3bp, LOC100909675, Hook3, Rhbdf1, Cdkn2aip, Abca8a, Fdx2, Asap2, Upf3b, Alg10, Etv6, Stat5b, Serpinb9, Abhd13, Map2k6, Tcf12, Gorab, Galm,
Rpl7l1, Ftsj3, Man1a1, Ociad2, Hspa5, Pola1, Col4a5, Gmfb, Atad3a, Osgin2, Ngdn, LOC100912093, Il33, Hycc2, Ubiad1, Tmem115, Idh2, Nup153, Zfp347, Arhgef19, Commd2, Cdr2, Mmp14, Cyp26a1, Ntmt1,
Arhgef26, Usp24, Ca2, Lrp2, Tbcd, Zkscan3, Cyth2, Iars1, Dlgap1, Fam98a, Otud6b, Ankh, Akr1c3, Ttc36, Ppm1l, Nol8, WDR20RT, Insig1, Trappc5, Gnl3, Smim15, Cpne8, Btrc, Gadd45a, Fpgt,
Hey1, Rnmt, Eif3b, Arhgap18, Fev, Usp9x, Ube2v2, Arl14ep, Timcc, Vps8, Hnrnph1, Rab40b, G3bp1, Klf15, C7h8orf33, Mpeg1, Ncoa1, Shmt2, Nedd4l, Extl1, Sh3rf1, Zfp664, Eri2, Kif16b, Dmgdh,
Nrcam, Fam32a, Net1, Nqo2, Sema6a, Atp9a, Macir, Pex39, Timp1, Srgap2, Nop16, Slc9a9, Cav2, Arf2, Ttll10, Pdgfrb, Zfp612, Trim32, Kif20a, Oplah, Zfp639, Pip4p2, Atf1, Ubac1, Isg15,
Odf2, Nfe2, Bola2, Ugcg, Donson, Canx, Strn4, Sfmbt2, Hsdl1, Tmem164, Dido1, Osbpl11, Ctu2, Hnrnpa2b1, Ackr3, Ppa2, Reln, Elp4, Cdh2, Fig4, Dync2h1, Zmym1, Gramd4, Txnrd1, Id1,
Gadd45g, Surf6, Rrp1, Mtf1, Kank2, Klf12, Nup58, Abcb6, Kbtbd2, Pcsk7, Smyd3, Cutc, Fat1, Cep76, Dimt1, Cyp2j3, Rab30, Edrf1, Gpcpd1, Lig4, Cdkal1, Ccp110, Slc17a2, Ubl4a, Klhdc7a,
Terf2ip, Ipo4, Gemin7, Pex11a, Add3, Vhl, Zscan21, Atrn, Slco1a6, Slc39a8, Ptprd, Kdm6b, Nsun5, Zzz3, Trex1, Nadk2, Edc4, Zdhhc14, Daxx, Manf, Hopx, Ublcp1, Aktip, Ccdc34, Prkaa1,
Selenbp1, LOC100911553, Mok, Eif6, Asf1a, Eif2b2, Fam53c, Mims2, Prdm4, Mbnl3, Prmt7, Cacnb2, Prnp, Nup85, Nat2, Uvrag, Zfp202, Fitm2, Rnls, Aldh6a1, Smagp, Ano9, Nop9, Sugct, Mccc2,
Tma16, Eif1b, Agpat5, Slc39a6, Lss, Hectd2, Utp15, Vti1a, Ch25h, Plekhh1, Nfix, Alad, Fsaf1, Gsta3, Bud23, Jagn1, Higd1a, Mbp, Tmem135, Ppm1h, Ppp1r10, Rfwd3, Ube2s, Tslig2
